Organism: Homo sapiens
Source: Enrichr library Drug Perturbations from GEO 2014 (part 2 of 2)
Set type: genes differentially expressed after treatment with a drug or compound
Resource: http://www.ncbi.nlm.nih.gov/geo/

Up-regulated or higher, continued:
MAP1LC3B, MAP1S, MAP2K1, MAP2K4, MAP2K7, MAP3K13, MAP3K14, MAP3K20, MAP3K5, MAP3K7, MAP4, MAP4K4, MAP4K5, MAP7, MAP7D1, MAP7D3, MAP9, MAPK1IP1L, MAPK6, MAPK7, MAPK8, MAPKAP1, MAPKAPK2, MAPKAPK3, MAPKAPK5,
MAPKAPK5-AS1, MAPRE1, MAPT, MARCHF1, MARCHF6, MARCHF7, MARCKS, MARS1, MAST1, MAST2, MAST4, MAT2A, MAT2B, MATK, MATR3, MAX, MAZ, MBD2, MBD4, MBNL1, MBNL2, MBNL3, MBOAT7, MBP, MBTPS1,
MBTPS2, MC2R, MC3R, MCAM, MCAT, MCCC2, MCF2, MCFD2, MCL1, MCM10, MCM3, MCM3AP, MCM6, MCM7, MCM9, MCMBP, MCTS1, MCUB, MCUR1, MDC1, MDH1, MDH2, MDN1, ME1, ME2,
MEA1, MEAF6, MEAK7, MECOM, MECP2, MECR, MED1, MED13L, MED14, MED15, MED17, MED21, MED22, MED27, MED31, MED4, MED6, MED8, MED9, MEF2C, MEG3, MEGF9, MEIS1, MELK, MEN1,
MEOX2, MERTK, MET, METAP2, METRN, METTL1, METTL13, METTL16, METTL17, METTL2A, METTL2B, METTL3, METTL4, MEX3C, MFAP1, MFAP3, MFAP3L, MFAP5, MFGE8, MFN2, MFNG, MFSD12, MFSD6, MGA, MGAM,
MGAT2, MGAT5, MGC12488, MGC4859, MGRN1, MGST2, MIA2, MIA3, MICA, MICALL1, MICB, MIEF1, MIF, MIIP, MILR1, MINAR1, MINDY3, MINPP1, MIOS, MIPEP, MIR1244-2, MIR21, MIR22HG, MIS12, MIS18A,
MIS18BP1, MKI67, MKKS, MKLN1, MKRN1, MKRN2, MLEC, MLF1, MLF2, MLH3, MLLT10, MLLT11, MLLT3, MLST8, MLX, MLXIP, MMACHC, MMD, MME, MMP13, MMP15, MMP20, MMP24, MMP8, MMUT,
MNAT1, MNS1, MNX1, MOAP1, MOB1A, MOB3B, MOB4, MOCS1, MOCS2, MOCS3, MON1B, MORC2, MORC3, MORF4, MORF4L1, MORF4L2, MPC1, MPHOSPH10, MPHOSPH6, MPO, MPRIP, MPZL1, MRAS, MRE11, MRGBP,
MRM2, MRM3, MROH7, MROH9, MRPL11, MRPL12, MRPL13, MRPL15, MRPL16, MRPL17, MRPL18, MRPL19, MRPL2, MRPL20, MRPL23, MRPL24, MRPL3, MRPL33, MRPL34, MRPL39, MRPL4, MRPL42, MRPL44, MRPL46, MRPL48,
MRPL49, MRPL52, MRPL57, MRPL58, MRPL9, MRPS12, MRPS14, MRPS15, MRPS16, MRPS18A, MRPS18B, MRPS2, MRPS22, MRPS27, MRPS28, MRPS30, MRPS31, MRPS34, MRPS35, MRPS7, MRTO4, MS4A3, MS4A4A, MS4A5, MSANTD2,
MSH6, MSL1, MSL3, MSLN, MSMO1, MSN, MSRB1, MST1L, MSTO2P, MTCH2, MTCL2, MTDH, MTF1, MTF2, MTFR1, MTHFD1, MTHFD2, MTHFD2L, MTHFS, MTIF2, MTM1, MTMR11, MTMR14, MTMR2, MTMR6,
MTMR8, MTNR1A, MTO1, MTOR, MTPAP, MTR, MTREX, MTRR, MTSS1, MTUS2, MTX1, MTX2, MUC1, MUC5AC, MUC7, MUL1, MUS81, MUTYH, MVB12B, MVK, MYB, MYBBP1A, MYBL1, MYBPC2, MYC,
MYCBP, MYCBP2, MYCL, MYDGF, MYH11, MYH6, MYH7B, MYL12A, MYL12B, MYL2, MYO19, MYO1A, MYO7A, MYO7B, MYOD1, MYOG, MYOT, MZB1, MZT2B, N4BP1, N4BP2L2, NAA10, NAA11, NAA15, NAA16,
NAA35, NAA50, NAAA, NAB1, NAB2, NABP2, NACA, NACC2, NAE1, NAG18, NAGA, NAMPT, NAP1L1, NAPG, NARS1, NARS2, NASP, NAT10, NAT9, NBEAL2, NBPF10, NCALD, NCAM2, NCAPD2, NCAPD3,
NCAPG, NCAPG2, NCAPH, NCBP1, NCBP2, NCBP3, NCDN, NCF1C, NCK1, NCK2, NCKAP1, NCLN, NCOA3, NCR3, NDC1, NDC80, NDE1, NDFIP1, NDN, NDP, NDRG4, NDUFA10, NDUFA13, NDUFA3, NDUFA6,
NDUFA7, NDUFA8, NDUFA9, NDUFAB1, NDUFAF1, NDUFAF3, NDUFAF4, NDUFAF5, NDUFB2, NDUFB3, NDUFB4, NDUFB6, NDUFC2, NDUFS1, NDUFS6, NDUFS8, NDUFV1, NDUFV2, NEBL, NECAP1, NECAP2, NECTIN2, NEDD4L, NEDD8, NEFH,
NEIL3, NEK2, NEK3, NEK4, NELFB, NEMF, NEMP1, NES, NET1, NETO2, NEUROD1, NEUROG1, NF1, NF2, NFAT5, NFATC1, NFATC2IP, NFATC3, NFE2L1, NFE2L2, NFIB, NFIL3, NFKB2, NFKBIA, NFKBIB,
NFKBIE, NFRKB, NFS1, NFX1, NFYA, NFYB, NGDN, NGLY1, NGRN, NHERF1, NHP2, NIBAN1, NIF3L1, NINJ1, NIP7, NIPA2, NIPAL3, NIPBL, NIT2, NKG7, NKIRAS2, NKRF, NKTR, NLE1, NLGN4Y,
NLK, NLRP2, NLRP3, NMD3, NME1, NME1-NME2, NME5, NME7, NMI, NMNAT2, NMT1, NMT2, NMU, NM_024735, NNMT, NOAZFP, NOC2L, NOC3L, NOC4L, NOL10, NOL11, NOL12, NOL6, NOL7, NOL8,
NOL9, NOLC1, NOMO3, NOP10, NOP14, NOP14-AS1, NOP16, NOP2, NOP56, NOS3, NOTCH1, NOTCH2, NOTCH2NLA, NOTCH3, NOVA1, NOX3, NPAS2, NPAT, NPBWR2, NPC1, NPFF, NPHP4, NPIPA1, NPIPB3, NPM1,
NPM3, NPR3, NPRL2, NPTN, NPTXR, NPY, NQO1, NQO2, NR1D2, NR1H2, NR2C1, NR2E3, NR2F2, NR2F6, NR4A1, NR4A2, NR5A2, NR6A1, NRBF2, NREP, NRG1, NRGN, NRIP1, NSA2, NSD2,
NSDHL, NSFL1C, NSMAF, NSMCE4A, NSMF, NSUN3, NSUN5, NSUN5P1, NSUN5P2, NT5C2, NT5DC3, NT5E, NTAQ1, NTHL1, NTN3, NTRK1, NTRK2, NTS, NUBP1, NUBP2, NUBPL, NUCB1, NUCB2, NUCKS1, NUCLEOLIN,
NUDC, NUDT1, NUDT15, NUDT21, NUDT3, NUDT6, NUDT7, NUDT9, NUFIP1, NUMB, NUP107, NUP153, NUP155, NUP160, NUP188, NUP205, NUP210, NUP37, NUP42, NUP50, NUP54, NUP58, NUP62, NUP62CL, NUP85,
NUP88, NUP93, NUP98, NUS1, NUS1P3, NVL, NXF1, NXPE4, NXT1, OARD1, OAZ1, OAZ2, OAZ3, OBI1, OBP2A, OCEL1, ODC1, ODF2, ODR4, OGFOD1, OGFOD2, OGFOD3, OGFR, OLA1, OLAH,
OLFML1, OMD, OPA1, OPA3, OPCML, OPHN1, OPLAH, OPN1SW, OPRM1, OR10H1, OR2J2, OR7E35P, ORC2, ORC3, ORC4, ORC5, ORC6, ORMDL2, OSBP, OSBPL10, OSBPL1A, OSBPL2, OSBPL3, OSBPL8, OSER1,
OSGEP, OSGIN1, OSGIN2, OTOR, OTUB1, OTUD4, OTULINL, OVCA2, OVOL1, OXCT1, OXLD1, OXSM, OXSR1, P2RX1, P2RX2, P2RX5, P2RY1, P2RY6, P3H1, P3H3, P3H4, P4HA1, P4HB, PA2G4, PA2G4P4,
PABPN1, PACSIN3, PADI4, PAGR1, PAH, PAICS, PAIP1, PAK1IP1, PAK2, PAK4, PALM2AKAP2, PALS2, PAM, PAM16, PANK3, PANK4, PANX1, PAPOLA, PAPOLB, PAPSS1, PAQR3, PAQR4, PARG, PARK7, PARL,
PARN, PARP1, PARP2, PARPBP, PASK, PATZ1, PAWR, PAX1, PAX6, PAX9, PAXBP1, PAXIP1, PBK, PBOV1, PBRM1, PCBP2, PCDH1, PCDH11Y, PCDH17, PCDHGA8, PCGF1, PCGF2, PCID2, PCIF1, PCK2,
PCMT1, PCNP, PCSK2, PCSK7, PCYT1B, PCYT2, PDAP1, PDC, PDCD1, PDCD10, PDCD11, PDCD5, PDCD6, PDCL, PDCL3P4, PDE10A, PDE2A, PDE4A, PDE4C, PDE4D, PDE4DIP, PDE5A, PDE6H, PDE8B, PDGFA,
PDGFB, PDGFD, PDHA1, PDHB, PDHX, PDIA3, PDIA4, PDIA5, PDIA6, PDK3, PDLIM1, PDLIM2, PDLIM3, PDLIM4, PDLIM5, PDLIM7, PDPR, PDS5A, PDSS1, PDSS2, PDXK, PDZD8, PDZRN4, PEA15, PEBP1,
PECAM1, PEDS1-UBE2V1, PEF1, PELI1, PELI2, PELO, PELP1, PEMT, PER1, PER2, PER3, PES1, PEX11B, PEX14, PEX19, PEX26, PEX3, PFAS, PFDN1, PFDN2, PFDN4, PFDN6, PFKFB3, PFN1, PGA4,
PGAM1, PGAP1, PGAP4, PGD, PGGT1B, PGK1, PGM1, PGM3, PGP, PGPEP1, PGR, PGRMC1, PGRMC2, PGS1, PHACTR1, PHACTR2, PHACTR4, PHB1, PHB2, PHC2, PHF1, PHF14, PHF20, PHF21A, PHGDH,
PHIP, PHKA1, PHLDA1, PHLDA2, PHLPP1, PHLPP2, PHOX2A, PHTF1, PHTF2, PI4K2A, PIAS1, PIAS3, PIBF1, PIERCE1, PIGA, PIGF, PIGL, PIGO, PIH1D1, PIK3C2A, PIK3C3, PIK3CA, PIK3CB, PIK3CG, PIK3R4,
PIKFYVE, PILRB, PIM1, PIM2, PIMREG, PIN1, PIP5K1A, PIP5K1C, PITPNA, PITPNB, PITPNM3, PITRM1, PJA1, PJA2, PKD1, PKD1L1-AS1, PKD1P1, PKD2L2, PKM, PKNOX1, PKP2, PKP4, PLA2G3, PLA2G4A, PLA2G6,
PLA2R1, PLAA, PLAC8, PLAU, PLCE1, PLCH1, PLCL1, PLEK, PLEKHB2, PLEKHF1, PLEKHM1, PLEKHO1, PLEKHO2, PLEKHS1, PLIN2, PLIN3, PLK1, PLK2, PLK3, PLK4, PLOD1, PLOD2, PLP2, PLPBP, PLPP1,
PLPP2, PLPPR1, PLPPR3, PLSCR1, PLSCR3, PLTP, PLXDC1, PLXNA1, PLXNB1, PLXNC1, PMAIP1, PMF1, PMM2, PMP22, PMPCA, PMS1, PMS2CL, PMS2P1, PMS2P2, PMS2P3, PMS2P5, PMS2P6, PNKP, PNMA3, PNMA8A,
PNN, PNO1, PNP, POFUT1, POFUT2, POGK, POGLUT2, POGZ, POLA1, POLA2, POLB, POLD2, POLE, POLE2, POLE3, POLG, POLG2, POLH, POLQ, POLR1B, POLR1C, POLR1E, POLR1F, POLR1G, POLR1HASP,
POLR2A, POLR2B, POLR2C, POLR2D, POLR2E, POLR2F, POLR2G, POLR2H, POLR2K, POLR2L, POLR3B, POLR3D, POLR3E, POLR3F, POLR3G, POLR3K, POLRMT, POM121C, POM121L2, POMGNT1, POMP, POMT1, POMT2, POP1, POP4,
POP5, POP7, POPDC3, POR, PORCN, POSTN, POTEKP, POU4F2, POU6F1, PPA1, PPAN, PPARD, PPARG, PPAT, PPBP, PPFIA1, PPFIA3, PPFIA4, PPIA, PPIAL4A, PPIB, PPID, PPIE, PPIF, PPIG,
PPIH, PPIP5K1, PPM1A, PPM1B, PPM1D, PPM1E, PPM1G, PPP1CB, PPP1R10, PPP1R11, PPP1R12A, PPP1R14B, PPP1R14D, PPP1R16B, PPP1R2, PPP1R26, PPP1R3C, PPP1R8, PPP2CA, PPP2CB, PPP2R1A, PPP2R1B, PPP2R2A, PPP2R5A, PPP3CA,
PPP3CC, PPP3R1, PPP4C, PPP4R1, PPP4R3B, PPP5C, PPP6R1, PPRC1, PQBP1, PRAME, PRC1, PRCC, PRDM11, PRDM13, PRDM2, PRDM4, PRDX1, PRDX3, PRDX4, PRDX6, PREB, PRELID3B, PREP, PRF1, PRKAR1A,
PRKAR1B, PRKCA, PRKCB, PRKCH, PRKCI, PRKCQ, PRKD1, PRKD3, PRKDC, PRKRA, PRM1, PRMT1, PRMT2IP, PRMT3, PRMT5, PRMT7, PRNP, PRO2964, PROCR, PRORP, PROSER1, PRP4K, PRPF18, PRPF19, PRPF3,
PRPF31, PRPF38B, PRPF4, PRPF40A, PRPF8, PRPS1, PRPS2, PRR11, PRR13, PRR16, PRR3, PRR7, PRRC1, PRRC2A, PRRC2B, PRRC2C, PRRG1, PRSS21, PRUNE1, PRX, PSAT1, PSEN1, PSEN2, PSENEN, PSG2,
PSIP1, PSMA1, PSMA2, PSMA3, PSMA4, PSMA5, PSMA6, PSMA7, PSMB1, PSMB10, PSMB2, PSMB3, PSMB4, PSMB6, PSMB7, PSMC2, PSMC3, PSMC3IP, PSMC4, PSMC5, PSMC6, PSMD1, PSMD11, PSMD12, PSMD13,
PSMD14, PSMD2, PSMD3, PSMD4, PSMD5, PSMD6, PSMD7, PSMD8, PSME2, PSME3, PSME4, PSMG1, PSPH, PSRC1, PTBP1, PTBP2, PTBP3, PTCD2, PTCD3, PTDSS1, PTGDR2, PTGER1, PTGER2, PTGER3, PTGES2,
PTGES3, PTGIR, PTHLH, PTMA, PTP4A1, PTP4A2, PTP4A3, PTPA, PTPN1, PTPN11, PTPN12, PTPN18, PTPN2, PTPN4, PTPN7, PTPRA, PTPRB, PTPRC, PTPRE, PTPRN2, PTPRO, PTPRR, PTPRS, PTS, PTTG1,
PTTG1IP, PTTG2, PTTG3P, PUF60, PUM1, PUM3, PURA, PUS1, PUS3, PUS7, PUS7L, PVRIG, PVT1, PWP1, PWP2, PXN, PYCARD, PYCR1, PYGL, PYROXD1, QKI, QRSL1, QSER1, QTGAL, QTRT1,
QTRT2, R3HDM1, R3HDM4, RAB11A, RAB11B, RAB11FIP1, RAB11FIP4, RAB11FIP5, RAB14, RAB1A, RAB22A, RAB27A, RAB28, RAB29, RAB2A, RAB31, RAB35, RAB38, RAB3GAP1, RAB5A, RAB5C, RAB5IF, RAB6A, RAB6C, RAB7A,
RAB8B, RABEP1, RABEP2, RABEPK, RABGAP1, RABGGTB, RABL6, RAC1, RAC2, RACGAP1, RACK1, RAD1, RAD17, RAD21, RAD23A, RAD23B, RAD51AP1, RAD51C, RAD52, RAD54B, RAD54L, RAE1, RAI14, RALA, RALB,
RALGAPB, RALY, RAN, RANBP1, RANBP2, RANBP3, RANBP9, RANGAP1, RANGRF, RAP1A, RAP1B, RAP1GAP, RAP2A, RAP2B, RAP2C, RARA, RARRES1, RARS1, RASA3, RASGRP2, RASSF1, RB1, RBBP6, RBBP7, RBBP8,
RBBP9, RBFOX2, RBM10, RBM12, RBM12B, RBM14, RBM19, RBM25, RBM26, RBM28, RBM3, RBM39, RBM42, RBM47, RBM48, RBM6, RBM7, RBM8A, RBMS2, RBMX, RBMY2FP, RBPJL, RBX1, RC3H2, RCAN1,
RCC1, RCC1L, RCE1, RCHY1, RCN1, RCN2, RCOR1, RDH11, RDH14, RECK, RECQL, RECQL4, REEP4, REEP5, RELA, REPIN1, REPS1, RER1, RERE, RERGL, RETSAT, REXO2, REXO4, RFC2, RFC3,
RFC5, RFPL1S, RFWD3, RFX5, RFX7, RGL2, RGS12, RGS14, RGS3, RGS6, RGS7, RHBDF2, RHEB, RHOB, RHOBTB3, RHOC, RHOG, RHOH, RHOQ, RHOT2, RIC8B, RIDA, RIF1, RIMBP2, RINT1,
RIOK2, RIOK3, RIOX1, RIOX2, RIPK2, RIT1, RITA1, RLF, RLIG1, RLN1, RMC1, RMI1, RMND5A, RMND5B, RNASE1, RNASE4, RNASEH1, RNASET2, RND3, RNF10, RNF103, RNF111, RNF114, RNF126, RNF126P1,
RNF13, RNF130, RNF138, RNF139, RNF141, RNF24, RNF25, RNF34, RNF41, RNF44, RNF6, RNF7, RNF8, RNGTT, RNMT, RNPEP, RNPS1, ROBO1, ROCK2, ROPN1B, RP2, RPA3, RPAIN, RPAP1, RPAP3,
RPE, RPF1, RPGR, RPGRIP1L, RPIA, RPL10, RPL13, RPL14, RPL15, RPL17, RPL23A, RPL23AP32, RPL24, RPL26L1, RPL27A, RPL34, RPL35, RPL35A, RPL36AL, RPL37A, RPL38, RPL39L, RPL4, RPL5, RPL6,
RPL8, RPLP2, RPN1, RPN2, RPP14, RPP30, RPP38, RPP40, RPS10, RPS10P7, RPS11, RPS13, RPS14, RPS14P3, RPS17, RPS2, RPS26, RPS2P45, RPS3, RPS3A, RPS6KA1, RPS6KA3, RPS6KA5, RPS6KB1, RPS8P8,
RPUSD2, RRAGA, RRAS, RRAS2, RRBP1, RRH, RRM1, RRM2, RRN3, RRN3P1, RRP1, RRP12, RRP1B, RRP7A, RRP7BP, RRP8, RRP9, RRS1, RSAD1, RSBN1, RSF1, RSL1D1, RSL24D1, RSRC1, RSRC2,
RSU1, RTCB, RTEL1, RTF1, RTL10, RTN2, RTRAF, RUFY3, RUNX1, RUSC2, RUVBL1, RUVBL2, RWDD2B, RXYLT1, RYBP, S100A11, S100A5, S100P, S1PR5, SAC3D1, SACM1L, SACS, SAE1, SAFB, SAFB2,
SALL2, SAMD4A, SAMD9, SAMSN1, SAP18, SAP30, SAP30BP, SAPCD1, SAR1A, SAR1B, SARAF, SARS1, SARS2, SART3, SAV1, SAXO6, SBF1, SBNO1, SC5D, SCAF11, SCAF4, SCAF8, SCAMP1, SCAMP3, SCAMP5,
SCAP, SCARB1, SCARB2, SCCPDH, SCD, SCD5, SCG3, SCGB1D1, SCLY, SCML1, SCML2, SCN11A, SCN2B, SCN3A, SCN9A, SCNM1, SCO2, SCRIB, SCYL3, SDAD1, SDC1, SDC2, SDF2L1, SDF4, SDHAF3,
SDHB, SDHD, SDR39U1, SEC11A, SEC13, SEC16A, SEC23A, SEC23B, SEC23IP, SEC24A, SEC24D, SEC31B, SEC61A1, SEC61A2, SEC61B, SEC61G, SEC62, SECISBP2, SEH1L, SEL1L, SEL1L3, SELENOF, SELENOT, SEMA3C, SEMA4D,
SEMA4F, SEMA6D, SENP3, SENP5, SENP6, SEPHS1, SEPHS2, SEPTIN11, SEPTIN2, SEPTIN6, SEPTIN7, SEPTIN9, SERBP1, SERINC3, SERINC5, SERP1, SERPINB1, SERPINB13, SERPINB6, SERPINB9, SERPINE1, SERPINH1, SET, SETD2, SETD3,
SETD4, SETD5, SETD6, SETMAR, SETX, SF1, SF3A1, SF3A3, SF3B1, SF3B2, SF3B3, SF3B4, SF3B5, SFI1, SFN, SFPQ, SFRP1, SFSWAP, SFT2D2, SFTPB, SFTPC, SFXN1, SGK1, SGPL1, SGPP1,
SGSH, SGSM2, SGTA, SH2B3, SH2D1A, SH2D2A, SH2D3A, SH3BP2, SH3BP5, SH3GLB1, SH3PXD2A, SHC1, SHC3, SHCBP1, SHLD2, SHMT1, SHMT2, SHOC2, SHQ1, SIAH2, SIGMAR1, SIK1, SIKE1, SIL1, SINHCAF,
SIPA1L1, SIRPG, SIVA1, SKI, SKIC8, SKP1, SKP2, SLAMF8, SLC11A1, SLC12A2, SLC12A4, SLC12A8, SLC13A1, SLC14A2, SLC16A1, SLC16A3, SLC16A8, SLC17A7, SLC19A1, SLC19A2, SLC1A4, SLC1A5, SLC20A1, SLC20A2, SLC22A7,
SLC23A2, SLC25A10, SLC25A11, SLC25A13, SLC25A14, SLC25A15, SLC25A16, SLC25A22, SLC25A28, SLC25A32, SLC25A36, SLC25A4, SLC25A44, SLC25A5, SLC26A2, SLC26A3, SLC26A4, SLC27A3, SLC27A5, SLC27A6, SLC28A2, SLC29A2, SLC29A3, SLC30A5, SLC30A6,
SLC31A1, SLC35A2, SLC35A3, SLC35A5, SLC35B1, SLC35C1, SLC35E1, SLC35F2, SLC35G2, SLC35H1, SLC38A1, SLC38A2, SLC39A1, SLC39A14, SLC39A4, SLC39A6, SLC39A9, SLC3A2, SLC43A1, SLC43A3, SLC45A2, SLC48A1, SLC4A1AP, SLC4A4, SLC4A7,
SLC50A1, SLC52A2, SLC5A3, SLC5A6, SLC6A10P, SLC6A6, SLC6A8, SLC75A1, SLC7A1, SLC7A11, SLC7A5, SLC7A6, SLC9A6, SLC9A7, SLC9D1, SLCO1B3, SLCO2A1, SLCO3A1, SLCO4A1, SLCO4C1, SLIRP, SLITRK3, SLTM, SLX1A, SMA4,
SMAD3, SMAD5, SMAD7, SMAGP, SMARCA1, SMARCA2, SMARCA4, SMARCB1, SMARCC1, SMARCC2, SMARCD1, SMARCD2, SMC1A, SMC2, SMC3, SMC4, SMC5, SMC6, SMCHD1, SMCO4, SMG1, SMG5, SMG6, SMG7-AS1, SMG9,
SMIM7, SMN2, SMNDC1, SMO, SMOX, SMPD1, SMPD2, SMS, SMTN, SMURF1, SMURF2, SMYD2, SMYD3, SMYD5, SNAI1, SNAPC1, SNAPC3, SNAPC4, SNAPC5, SNF8, SNHG17, SNHG3, SNIP1, SNORA21, SNRNP27,
SNRNP70, SNRPA, SNRPA1, SNRPB, SNRPB2, SNRPC, SNRPD1, SNRPD2, SNRPD3, SNRPE, SNRPF, SNRPG, SNTG2, SNU13, SNX1, SNX10, SNX11, SNX13, SNX16, SNX17, SNX29, SNX29P2, SNX5, SOAT1, SOCS1,
SOCS2, SOCS3, SOCS6, SOCS7, SOD2, SOHLH2, SON, SORBS1, SORBS3, SORT1, SOS2, SOSTDC1, SOX18, SOX30, SOX5, SOX5P1, SP100, SP4, SPA17, SPAG5, SPAG9, SPARC, SPARCL1, SPAST, SPATA2,
SPATA2L, SPATS2L, SPC25, SPCS1, SPCS2P4, SPCS3, SPDL1, SPEN, SPI1, SPIDR, SPN, SPOCK1, SPOCK3, SPOUT1, SPRED2, SPRING1, SPRR1B, SPRR3, SPRY1, SPRY2, SPRY4, SPRYD7, SPTAN1, SPTBN1, SPTBN2,
SPTLC1, SPTLC2, SPTLC3, SPTSSA, SQSTM1, SRBD1, SREK1, SRF, SRGN, SRI, SRM, SRP19, SRP54, SRP72, SRP9, SRPK1, SRPK2, SRPRA, SRPRB, SRPX, SRRD, SRRM1, SRRM2, SRRT, SRSF1,
SRSF10, SRSF11, SRSF2, SRSF3, SRSF5, SRSF6, SRSF7, SRSF8, SRSF9, SS18, SS18L2, SSB, SSBP1, SSBP2, SSH3, SSR1, SSR2, SSRP1, SSTR1, SSTR5, SSUH2, SSX4B, ST14, ST20, ST3GAL4,
ST3GAL6, ST6GAL1, ST7, ST8SIA4, STAG3, STAG3L4, STAM2, STAMBP, STAP1, STAP2, STAR, STARD7, STARD8, STAT3, STAT5A, STATH, STAU2, STC1, STC2, STEAP1, STEEP1, STIL, STIP1, STK26, STK38,
STK38L, STK4, STMN1, STOM, STOML2, STON1, STRA13, STRAP, STRN, STUB1, STX16, STX2, STX4, STX6, STXBP3, SUB1, SUCLA2, SUCLG1, SUCLG2, SUCO, SUMO1, SUN1, SUN2, SUPT16H, SUPT20H,
SUPV3L1, SUSD6, SUV39H2, SUZ12, SV2B, SVIL, SWAP70, SYBU, SYK, SYNC, SYNCRIP, SYNGR1, SYNGR3, SYNJ2, SYNJ2BP, SYNM, SYNPO2L, SYPL1, SYS1-DBNDD2, SYT5, SZRD1, TACC1, TACC3, TACO1, TACR1,
TACSTD2, TADA3, TAF1, TAF15, TAF1A, TAF1B, TAF1D, TAF2, TAF4B, TAF5, TAF6L, TAF9, TAF9B, TAFAZZIN, TAGLN2, TALDO1, TAOK2, TAOK3, TAP2, TARDBP, TARS1, TARS2, TAS2R16, TAS2R3, TAS2R8,
TASL, TASOR2, TAT, TAX1BP1, TBC1D22B, TBC1D31, TBC1D4, TBC1D8B, TBC1D9B, TBCA, TBCB, TBCCD1, TBCE, TBKBP1, TBL1X, TBL1XR1, TBL1Y, TBL2, TBL3, TBP, TBPL1, TBX1, TBX2, TBX4, TBX6,
TBXA2R, TCEA1, TCERG1, TCF12, TCF15, TCF20, TCF7, TCF7L2, TCIM, TCOF1, TCP1, TCTN3, TDG, TDP1, TDP2, TDRKH, TEAD4, TEFM, TELO2, TENT4A, TERF1, TERF2IP, TES, TEX10, TEX15,
TEX261, TEX264, TEX28, TEX30, TF, TFAM, TFAP2A, TFB1M, TFB2M, TFCP2, TFDP1, TFE3, TFEC, TFG, TFIP11, TFPI, TFPI2, TFPT, TGDS, TGFA, TGFB1, TGFBR1, TGFBR3, TGFBRAP1, TGIF1,
TGIF2, TGM2, TGOLN2, TGS1, THADA, THAP12, THAP4, THAP9-AS1, THOC2, THOC5, THOP1, THPO, THRB, THSD7A, THTPA, THUMPD1, THUMPD2, THY1, TIAL1, TIAM2, TICAM1, TIGAR, TIMCC, TIMM10, TIMM10B,
TIMM13, TIMM17A, TIMM17B, TIMM23, TIMM44, TIMM8A, TIMM8B, TIMP1, TIPARP, TIPIN, TIPRL, TLCD3A, TLE2, TLE3, TLE5, TLK2, TLR1, TLR8, TM2D3, TM4SF1, TM6SF1, TM9SF1, TMA16, TMA7, TMBIM4,
TMBIM6, TMCC1, TMCO6, TMED10, TMED2, TMED3, TMED5, TMED7, TMED9, TMEFF1, TMEM100, TMEM109, TMEM11, TMEM115, TMEM121, TMEM123, TMEM126B, TMEM134, TMEM135, TMEM147, TMEM151B, TMEM156, TMEM158, TMEM160, TMEM161A,
TMEM177, TMEM185B, TMEM186, TMEM208, TMEM209, TMEM214, TMEM231, TMEM243, TMEM248, TMEM255A, TMEM259, TMEM260, TMEM268, TMEM33, TMEM41B, TMEM45A, TMEM50A, TMEM87A, TMEM97, TMF1, TMOD2, TMOD3, TMPO, TMSB10, TMSB15B,
TMSB4XP8, TMX1, TMX2, TMX4, TNFAIP1, TNFAIP3, TNFAIP8, TNFRSF10B, TNFRSF10C, TNFRSF11B, TNFRSF12A, TNFRSF1A, TNFRSF1B, TNFRSF21, TNFRSF25, TNFRSF8, TNFSF12, TNFSF9, TNIK, TNIP1, TNIP2, TNIP3, TNNI1, TNP2, TNPO1,
TNPO2, TNPO3, TOB1, TOE1, TOMM22, TOMM34, TOMM40, TOMM6, TOMM70, TOP1, TOP2A, TOP2B, TOPBP1, TOR1A, TOR1AIP1, TOR1B, TOR3A, TOR4A, TOX, TP53BP1, TPD52L1, TPD52L2, TPI1, TPM4, TPMT,
TPP2, TPPP, TPR, TPRKB, TPST1, TPST2, TPT1, TPX2, TRA2A, TRA2B, TRAC, TRAF2, TRAF3, TRAF4, TRAF5, TRAIP, TRAK1, TRAK2, TRAM1, TRAM2, TRAP1, TRAPPC10, TRAPPC13, TRAPPC2L, TRAPPC3,
TRAPPC4, TRAPPC8, TRAV8-3, TRBC1, TRBV10-2, TRD, TRDMT1, TRDN, TRDV3, TRIAP1, TRIB1, TRIB3, TRIM13, TRIM14, TRIM24, TRIM27, TRIM31, TRIM32, TRIM36, TRIM37, TRIM38, TRIM39-RPP21, TRIM44, TRIM6-TRIM34, TRIM8,
TRIO, TRIP10, TRIP13, TRIP6, TRIT1, TRMT1, TRMT11, TRMT13, TRMT44, TRMT61B, TRMU, TROAP, TRPC1, TRPM1, TRPM3, TRPV2, TRRAP, TSC22D2, TSEN2, TSFM, TSHB, TSHR, TSLIG3A, TSN, TSNAX,
TSNAX-DISC1, TSPAN3, TSPAN4, TSPAN6, TSPO, TSPYL1, TSPYL2, TSR1, TSR2, TSSC4, TTC12, TTC17, TTC27, TTC33, TTC4, TTF1, TTF2, TTI1, TTI2, TTK, TTLL5, TTN, TTTY2, TTYH1, TUBA1B,
TUBA1C, TUBB, TUBB2A, TUBB2B, TUBB3, TUBB4B, TUBG1, TUBGCP3, TUBGCP4, TUBGCP5, TUFM, TULP2, TULP3, TULP4, TUSC2, TUSC3, TVP23B, TWF2, TWIST1, TWNK, TWSG1, TXLNA, TXLNG, TXN, TXNDC5,
TXNDC9, TXNL4A, TXNRD1, TYMP, TYMS, TYROBP, TYW1, TYW2, U2AF1, U2AF2, U2SURP, U50277, U79277, U82303, U85978, U88968, UAP1, UBA1, UBA2, UBA5, UBA6, UBAP2, UBBP2, UBC, UBD,
UBE2A, UBE2B, UBE2D1, UBE2D2, UBE2D3, UBE2D4, UBE2E1, UBE2G1, UBE2G2, UBE2I, UBE2K, UBE2L3, UBE2M, UBE2N, UBE2NL, UBE2S, UBE2V2, UBE3A, UBE3B, UBIAD1, UBL5, UBP1, UBQLN2, UBR2, UBR5,
UBR7, UBXN2B, UBXN4, UBXN7, UBXN8, UCHL3, UCHL5, UCK2, UEVLD, UFD1, UFL1, UGDH, UGGT1, UGGT2, UGP2, UGT1A3, UGT2A2, ULBP2, ULK2, ULK4, UMPS, UNC50, UNC93A, UNG, UNGP2,
UPF1, UPF3B, UPK3B, UPP1, UQCR11, UQCRC2, UQCRFS1, UQCRH, UQCRQ, URB1, URB2, URI1, URM1, USB1, USE1, USO1, USP1, USP10, USP11, USP13, USP14, USP16, USP22, USP25, USP3,
USP33, USP34, USP39, USP4, USP46, USP47, USP48, USP5, USP6NL, USP7, USP8, USPL1, UST, UTP11, UTP14A, UTP14C, UTP18, UTP20, UTP25, UTP3, UTP6, VAC14, VAMP1, VAMP3, VAMP4,
VAMP5, VAMP7, VAMP8, VAPA, VARS1, VASH1, VASP, VAV1, VBP1, VCAM1, VCAN, VCL, VCP, VCPKMT, VCX2, VCY1B, VDAC1, VDAC2, VDAC3, VDR, VEGFA, VGLL1, VGLL4, VIM, VKORC1,
VOPP1, VPS13A, VPS37B, VPS37C, VPS4A, VPS4B, VRK1, VWA8, W26593, W85912, W86781, W87688, WAPL, WARS1, WASF1, WASHC4, WASL, WBP11, WBP2, WDCP, WDR1, WDR12, WDR18, WDR19, WDR25,
WDR26, WDR3, WDR4, WDR41, WDR43, WDR44, WDR45, WDR45B, WDR46, WDR47, WDR48, WDR55, WDR59, WDR62, WDR73, WDR74, WDR77, WEE1, WIF1, WIPI1, WIZ, WNT3, WNT5B, WNT6, WRAP53,
WRAP73, WSB1, WT1, WTAP, WWC2, WWP1, X69637, X79200, X81637, X86400, XAB2, XBP1, XIAP, XPC, XPNPEP1, XPO1, XPO4, XPO6, XPO7, XPOT, XRCC4, XRCC5, XRCC6, XYLB, XYLT2,
Y15916, YAF2, YARS1, YARS2, YBX3, YEATS2, YES1, YIF1A, YIPF2, YIPF3, YIPF4, YIPF5, YIPF6, YJU2, YKT6, YME1L1, YRDC, YTHDC1, YTHDC2, YTHDF2, YWHAB, YWHAE, YWHAZ, YY1, ZBED4,
ZBTB10, ZBTB11, ZBTB17, ZBTB18, ZBTB24, ZBTB38, ZBTB43, ZBTB48, ZBTB5, ZBTB6, ZC3H12A, ZC3H13, ZC3H14, ZC3H15, ZC3H7A, ZC3H7B, ZCCHC10, ZCCHC4, ZDHHC13, ZDHHC18, ZDHHC24, ZDHHC6, ZEB1, ZFAND5, ZFAND6,
ZFP36, ZFP36L1, ZFP64, ZFP69B, ZFR, ZFR2, ZFYVE16, ZKSCAN1, ZKSCAN5, ZKSCAN7, ZMAT3, ZMPSTE24, ZMYM1, ZMYM2, ZMYM4, ZMYM6, ZMYND8, ZNF106, ZNF124, ZNF14, ZNF143, ZNF146, ZNF148, ZNF160, ZNF165,
ZNF175, ZNF184, ZNF195, ZNF200, ZNF202, ZNF214, ZNF215, ZNF217, ZNF239, ZNF24, ZNF264, ZNF267, ZNF274, ZNF281, ZNF287, ZNF322P1, ZNF335, ZNF34, ZNF35, ZNF355P, ZNF37BP, ZNF41, ZNF410, ZNF432, ZNF44,
ZNF440, ZNF443, ZNF451, ZNF460, ZNF467, ZNF473, ZNF506, ZNF544, ZNF562, ZNF574, ZNF576, ZNF586, ZNF589, ZNF593, ZNF614, ZNF625, ZNF695, ZNF7, ZNF701, ZNF702P, ZNF706, ZNF710, ZNF713, ZNF74, ZNF768,
ZNF770, ZNF783, ZNF814, ZNG1F, ZNHIT1, ZNHIT2, ZNHIT3, ZNHIT6, ZNRD2, ZPR1, ZPR1P1, ZSCAN12, ZSCAN2, ZSCAN9, ZSWIM8, ZWILCH, ZYX

Gene set: imatinib homo sapiens gpl96 gds3043 chdir
Study: GDS3043
